# Rifaximin_NCI-H460

Organism: Homo sapiens
Source: Harmonizome dataset Tahoe Therapeutics Tahoe 100M Perturbation Atlas
Set type: drug perturbation
Association: gene-drug perturbation associations by differential expression of gene following drug perturbation
Measurement: gene expression by RNA-seq

Rifaximin perturbation in NCI-H460 cell line (Tahoe Therapeutics)

Increased expression (100):
- NAMPT (nicotinamide phosphoribosyltransferase)
- ASPH (aspartate beta-hydroxylase)
- CDH11 (cadherin 11)
- TXNRD1 (thioredoxin reductase 1)
- TRIO (trio Rho guanine nucleotide exchange factor)
- EFNA5 (ephrin A5)
- GDA (guanine deaminase)
- NEK7 (NIMA related kinase 7)
- COL5A2 (collagen type V alpha 2 chain)
- RASSF8 (Ras association domain family member 8)
- CD109 (CD109 molecule)
- GRAMD1B (GRAM domain containing 1B)
- RTN4 (reticulon 4)
- EPB41L3 (erythrocyte membrane protein band 4.1 like 3)
- MYOF (myoferlin)
- NRCAM (neuronal cell adhesion molecule)
- HSP90AB1 (heat shock protein 90 alpha family class B member 1)
- LIMCH1 (LIM and calponin homology domains 1)
- ZEB2 (zinc finger E-box binding homeobox 2)
- CRIM1 (cysteine rich transmembrane BMP regulator 1)
- OGA (O-GlcNAcase)
- CXCL8 (C-X-C motif chemokine ligand 8)
- SLC39A8 (solute carrier family 39 member 8)
- SEMA3A (semaphorin 3A)
- CENPF (centromere protein F)
- ELL2 (elongation factor for RNA polymerase II 2)
- PTGR1 (prostaglandin reductase 1)
- RBM39 (RNA binding motif protein 39)
- PGK1 (phosphoglycerate kinase 1)
- HSPD1 (heat shock protein family D (Hsp60) member 1)
- DCBLD2 (discoidin, CUB and LCCL domain containing 2)
- HNRNPU (heterogeneous nuclear ribonucleoprotein U)
- SAMD4A (sterile alpha motif domain containing 4A)
- HNRNPA2B1 (heterogeneous nuclear ribonucleoprotein A2/B1)
- TNPO1 (transportin 1)
- ITGB1 (integrin subunit beta 1)
- AGFG1 (ArfGAP with FG repeats 1)
- PRRC2C (proline rich coiled-coil 2C)
- MKI67 (marker of proliferation Ki-67)
- CTSC (cathepsin C)
- SLC7A11 (solute carrier family 7 member 11)
- FNDC3B (fibronectin type III domain containing 3B)
- SPAG9 (sperm associated antigen 9)
- TFPI (tissue factor pathway inhibitor)
- EZR (ezrin)
- TOP2A (DNA topoisomerase II alpha)
- BIRC6 (baculoviral IAP repeat containing 6)
- CARD16 (caspase recruitment domain family member 16)
- TGFBR1 (transforming growth factor beta receptor 1)
- TFPI2 (tissue factor pathway inhibitor 2)
- PALLD (palladin, cytoskeletal associated protein)
- PTPN12 (protein tyrosine phosphatase non-receptor type 12)
- COL8A1 (collagen type VIII alpha 1 chain)
- GBE1 (1,4-alpha-glucan branching enzyme 1)
- GPRC5A (G protein-coupled receptor class C group 5 member A)
- CYP1B1 (cytochrome P450 family 1 subfamily B member 1)
- ANKRD28 (ankyrin repeat domain 28)
- COL4A6 (collagen type IV alpha 6 chain)
- USP3 (ubiquitin specific peptidase 3)
- PPFIBP1 (PPFIB scaffold protein 1)
- PABPC1 (poly(A) binding protein cytoplasmic 1)
- ASPM (assembly factor for spindle microtubules)
- AVL9 (AVL9 cell migration associated)
- BRWD3 (bromodomain and WD repeat domain containing 3)
- MATR3 (matrin 3)
- ATP13A3 (ATPase 13A3)
- SMYD3 (SET and MYND domain containing 3)
- WDR43 (WD repeat domain 43)
- TBC1D8 (TBC1 domain family member 8)
- NUCKS1 (nuclear casein kinase and cyclin dependent kinase substrate 1)
- SFPQ (splicing factor proline and glutamine rich)
- ITPRID2 (ITPR interacting domain containing 2)
- NBAS (NBAS subunit of NRZ tethering complex)
- MFF (mitochondrial fission factor)
- MGAT5 (alpha-1,6-mannosylglycoprotein 6-beta-N-acetylglucosaminyltransferase)
- PLCB4 (phospholipase C beta 4)
- ARHGAP29 (Rho GTPase activating protein 29)
- KMT2C (lysine methyltransferase 2C)
- PJA2 (praja ring finger ubiquitin ligase 2)
- ESYT2 (extended synaptotagmin 2)
- IGF2BP3 (insulin like growth factor 2 mRNA binding protein 3)
- AKT3 (AKT serine/threonine kinase 3)
- TNIP1 (TNFAIP3 interacting protein 1)
- PTEN (phosphatase and tensin homolog)
- NUP58 (nucleoporin 58)
- PTK2 (protein tyrosine kinase 2)
- CDC42BPA (CDC42 binding protein kinase alpha)
- DHX9 (DExH-box helicase 9)
- XPO1 (exportin 1)
- FAM13A (family with sequence similarity 13 member A)
- ADAM9 (ADAM metallopeptidase domain 9)
- PCBP2 (poly(rC) binding protein 2)
- GPAT3 (glycerol-3-phosphate acyltransferase 3)
- POU2F1 (POU class 2 homeobox 1)
- SERPINB2 (serpin family B member 2)
- ENAH (ENAH actin regulator)
- AKR1C1 (aldo-keto reductase family 1 member C1)
- NPM1 (nucleophosmin 1)
- HIF1A (hypoxia inducible factor 1 subunit alpha)
- LAMB1 (laminin subunit beta 1)

Decreased expression (100):
- CD55 (CD55 molecule (Cromer blood group))
- GAPDH (glyceraldehyde-3-phosphate dehydrogenase)
- PDE4D (phosphodiesterase 4D)
- PDE3A (phosphodiesterase 3A)
- TPT1 (tumor protein, translationally-controlled 1)
- CDH13 (cadherin 13)
- TMSB10 (thymosin beta 10)
- VIM (vimentin)
- RPL31 (ribosomal protein L31)
- AUTS2 (activator of transcription and developmental regulator AUTS2)
- PITPNC1 (phosphatidylinositol transfer protein cytoplasmic 1)
- RPS6 (ribosomal protein S6)
- HSP90B1 (heat shock protein 90 beta family member 1)
- DPP10 (dipeptidyl peptidase like 10)
- FTL (ferritin light chain)
- RPS8 (ribosomal protein S8)
- ADGRD1 (adhesion G protein-coupled receptor D1)
- RPS23 (ribosomal protein S23)
- RPL35A (ribosomal protein L35a)
- RPLP1 (ribosomal protein lateral stalk subunit P1)
- AGAP1 (ArfGAP with GTPase domain, ankyrin repeat and PH domain 1)
- RPL37A (ribosomal protein L37a)
- PRKN (parkin RBR E3 ubiquitin protein ligase)
- INTS6 (integrator complex subunit 6)
- MAML3 (mastermind like transcriptional coactivator 3)
- RPS19 (ribosomal protein S19)
- PLCB1 (phospholipase C beta 1)
- SMOC1 (SPARC related modular calcium binding 1)
- RPS12 (ribosomal protein S12)
- RPS29 (ribosomal protein S29)
- VCL (vinculin)
- RPL9 (ribosomal protein L9)
- RPL26 (ribosomal protein L26)
- RAD51B (RAD51 paralog B)
- RPS3 (ribosomal protein S3)
- RPL7A (ribosomal protein L7a)
- HERC4 (HECT and RLD domain containing E3 ubiquitin protein ligase 4)
- RPL19 (ribosomal protein L19)
- PRELID2 (PRELI domain containing 2)
- RPS24 (ribosomal protein S24)
- RPL37 (ribosomal protein L37)
- GLRX (glutaredoxin)
- SMAD2 (SMAD family member 2)
- RACK1 (receptor for activated C kinase 1)
- DST (dystonin)
- MT2A (metallothionein 2A)
- RPL12 (ribosomal protein L12)
- RPL23 (ribosomal protein L23)
- RABGEF1 (RAB guanine nucleotide exchange factor 1)
- RPS13 (ribosomal protein S13)
- PTPRM (protein tyrosine phosphatase receptor type M)
- HLA-B (major histocompatibility complex, class I, B)
- RPS25 (ribosomal protein S25)
- RPS27 (ribosomal protein S27)
- PTMA (prothymosin alpha)
- CUX1 (cut like homeobox 1)
- HSPA5 (heat shock protein family A (Hsp70) member 5)
- MAP7 (microtubule associated protein 7)
- RPL34 (ribosomal protein L34)
- RPL36 (ribosomal protein L36)
- DENND1A (DENN domain containing 1A)
- RPS27A (ribosomal protein S27a)
- ATP1B3 (ATPase Na+/K+ transporting subunit beta 3)
- GNAS (GNAS complex locus)
- FN1 (fibronectin 1)
- NDRG1 (N-myc downstream regulated 1)
- RPS16 (ribosomal protein S16)
- DHRSX (dehydrogenase/reductase X-linked)
- ACTG1 (actin gamma 1)
- RPL38 (ribosomal protein L38)
- LSAMP (limbic system associated membrane protein)
- XYLT1 (xylosyltransferase 1)
- RPS14 (ribosomal protein S14)
- SQSTM1 (sequestosome 1)
- IMMP2L (inner mitochondrial membrane peptidase subunit 2)
- RPL36A (ribosomal protein L36a)
- RPS17 (ribosomal protein S17)
- CTNND2 (catenin delta 2)
- RPLP2 (ribosomal protein lateral stalk subunit P2)
- ZSWIM6 (zinc finger SWIM-type containing 6)
- AEBP2 (AE binding protein 2)
- SOX6 (SRY-box transcription factor 6)
- PCDH15 (protocadherin related 15)
- RPL13A (ribosomal protein L13a)
- NCKAP5 (NCK associated protein 5)
- HDAC4 (histone deacetylase 4)
- OGDH (oxoglutarate dehydrogenase)
- ADARB2 (adenosine deaminase RNA specific B2 (inactive))
- RPL27 (ribosomal protein L27)
- NBEAL1 (neurobeachin like 1)
- RPL5 (ribosomal protein L5)
- RPS5 (ribosomal protein S5)
- RPS10 (ribosomal protein S10)
- EXT1 (exostosin glycosyltransferase 1)
- S100A10 (S100 calcium binding protein A10)
- TTC28 (tetratricopeptide repeat domain 28)
- SCD (stearoyl-CoA desaturase)
- NEDD4L (NEDD4 like E3 ubiquitin protein ligase)
- RPL28 (ribosomal protein L28)
- P4HB (prolyl 4-hydroxylase subunit beta)
